Organism: Mus musculus
Source: KnockTF
Method: differential expression after knockdown or knockout of a transcription factor or cofactor; direction is not given

Most changed genes, in the source's order (200):
Cd300lb Col11a1 Xlr Ush1g Xlr3b Tmem151b Ptprr Kctd15 Mcpt4 Dcn Cd6 Adam3 Lox Myo18b Dmp1 Dse Gapt Kcng1 Lipg Ntng2 Fcnb H2-DMb2 BC018473 Gal3st1 Sirpd
Itgam Zfp57 Tlr8 Pik3r6 Sh2d1b1 BC147527 4930461G14Rik Gria2 Clec2i Col1a1 Pi16 Siglecg Cysltr1 Kcnq3 Uchl1 Alpk2 Esm1 Dlk1 F7 Dntt Rgs8 Clec12a Cd33 Nlrp1a Acvrl1
Rnd3 Chst2 Tlr9 Ang Thy1 Prss16 Tmem108 Tnfsf8 G0s2 Lum Cacna1b Rag2 Zfp819 Arhgap24 Cyp4f18 Ly86 Cox6a2 Mgst1 Ccr10 Col5a2 Fbln1 Chit1 Il10ra Mycbpap Il22ra2
Abcb1a 9430069I07Rik Irf8 Gas7 Tshz3 Dleu7 Rspo1 Epcam Myl10 Osgin1 Hspa12a Wnt6 Gpr183 Amy1 BC064078 Pik3r5 Ibsp Tifab C3 Zap70 Olfml2b Tcf7l1 Sim2 Mir223hg Tmem150b
Igsf9 Gprin3 Cybb Ms4a6c Aldh1b1 B4galnt4 Gldc Dnmt3l Slc22a17 Sstr2 Tmem26 Dusp22 Ms4a4c Ctsh Hp Bcat1 Slpi Ctss Cldn1 Hspb8 Ugt1a7c Rnf217 Sgip1 Col2a1 Il7r
Sectm1a Gm15987 Gpr62 Cntnap1 Ly6c2 Lcn4 Atp1a3 Celsr3 Alcam Evl Sparc Met Csf1r Gpr171 Hk3 Pitpnm3 Cimip3 Chdh Nrp2 Tyrobp Lamb3 Atp2c2 Fam20c Pld4 Cacna1e
Rerg St8sia1 Chic1 Arhgef17 Ccser1 Gulp1 Kncn Anxa3 Pik3ap1 P2ry10 Aatk Fkbp10 Psg17 Atp6ap1l Fgd2 Elane Ncam1 Tshb Klrk1 Treh Oosp1 Gpr61 Hsd11b1 Ckap4 Rasgrf2
BC035044 Gpr84 Lcn2 Ncf4 Hpse Mpeg1 Haao F10 Gm5111 Cxcr2 B4galt4 Nr0b2 Emb Lin28a Bex6 Ncf1 Lsp1 Prss57 Mtus1 Rnase10 Sack1f Qpct Mapk4 Acvr1c Dmkn

Perturbed factor: Fubp1 (DataSet_11_262)
